Set: ARHGAP31
Species: Homo sapiens
Database: Harmonizome dataset LINCS L1000 CMAP CRISPR Knockout Consensus Signatures
Description: Rho GTPase activating protein 31. This gene encodes a GTPase-activating protein (GAP). A variety of cellular processes are regulated by Rho GTPases which cycle between an inactive form bound to GDP and an active form bound to GTP. This cycling between inactive and active forms is regulated by guanine nucleotide exchange factors and GAPs. The encoded protein is a GAP shown to regulate two GTPases involved in protein trafficking and cell growth. [provided by RefSeq, Jul 2008] (NCBI Entrez Gene Database, 57514)
Link: https://ncbi.nlm.nih.gov/gene/57514
Set type: gene perturbation
Association: gene-gene associations by differential expression of gene A following perturbation of gene B
Measurement: gene expression by L1000 assay

Increased expression (249):
ADO DNAJA3 EGR2 DLK1 CD69 KRT14 CASP7 TCTA HS2ST1 MAGEA3 TIMM17B KRT17 LGALS13 GABRP LCP1 BST2 NID1 TTN CKM TCIM LIMA1 CCL4 GZMA PLIN2 MB
MYBPC1 CYTH1 CDC20 CXCL13 CCL5 ADM OASL GBP1 IL32 LAPTM4B EIF1AY TNNC1 UXT ARNT2 AQP3 CADM1 TGFBR3 IFIT3 CD40 KLHL41 IFI27 LGALS3BP TMSB15A ITK SERPINA1
CTSL TMEM158 AMIGO2 DUSP5 ATP8A1 SERPINI1 MAGEA12 IFI35 KRT15 PMP22 ACTA1 PCSK6 ISG15 NES DKK1 DDX60 H1-2 FABP4 ABCA8 CHST2 MCTP2 PSMD10 PRAME PARP12 MAN2A1
SLN IER2 GABRE ORC1 AIM2 BSG TGFB1 GZMB MYL1 HPGD XCL1 SYNM EEF1A2 MYBL1 LUM ADGRG2 GNA11 SIK1 DMD IFIT1 OBSL1 PRF1 TDO2 C4BPA IFI44
IFIT2 RCAN2 AZGP1 RUNX3 FSCN1 TIMM22 NPR3 NEFH IFI16 GCH1 WDR13 GABARAPL1 UGT2A3 EGFL6 PROM1 WARS1 MMP7 CXCL10 CALML5 CHI3L2 TM4SF1 GBP2 GNLY SERPINB2 IFI44L
RTN2 MLLT11 EFNA1 SAMSN1 PFKP C1QA AGT YARS1 MYOT HEY1 CLEC2D CTH SOCS1 PLPP2 SLC36A1 KLRK1 LY6E PDZK1IP1 ACSL5 FKBP4 NRBF2 GZMH RTP4 CACNA2D2 GSTT1
P3H2 PPBP TYMP TFAP2A DAPK1 CD59 IFITM1 MOSPD1 GLS AMMECR1 SV2C DUSP2 TNNC2 SUB1 KRT23 C1orf115 RND3 PYROXD1 CLEC2B ITPR3 GCG SOX10 IGFBP4 TSPAN8 APOB
MVP ITGA3 ADRA2A HSD17B2 ENO3 MUC5B TAC1 CTSC CD55 FTH1 MYL2 KDM5D PYGL LAMC1 RSAD2 KIF13B ADORA2B GCK CHRNA1 MTRR PTGS2 MLPH IL2RB BRD4 PDE4A
RPS4Y1 DDX3Y EXT1 APOBEC3A COA3 KRT5 RAB33A SLC7A5 SPATA20 CRTAM MAGEA1 SLC3A2 NLGN4X NXT2 AVIL C1QB SLC2A1 ANO3 ALG13 CHIC2 CCL19 CCL8 GNG11 HOPX PDLIM5
SNAP25 PPM1H KCTD13 PAEP DHRS11 LAMP3 RELB CSRP3 RNF19B FBXO11 RAPGEF2 NDFIP1 GPC3 CD8A CRYAB SNHG14 AKAP1 EPB41L3 GSDME SPHK1 NIT1 KLRD1 MIA ACSL4

Decreased expression (250):
CASP2, SPRED2, FIS1, HEBP2, EIF5A, CYBB, HSPB1, STEAP1, PLN, ALDH2, RGS5, ZNF652, LCN2, ZNF423, TMT1A, RAB25, IGFBP5, SPARC, ASPN, COG7, CTSZ, SSBP2, PER2, CSTA, EPCAM,
AEBP1, SCD, ITM2C, NEBL, GAS6, WASHC4, CXCL12, VCAN, SERINC5, PALLD, RNASET2, BLNK, PDHX, ELANE, ASCL1, ATP8B1, FKBP5, CLEC11A, TBL1XR1, MAP7, DLST, SLC12A2, GPSM2, SORL1, NPIPB3,
BID, MBOAT7, KCTD12, LTBP1, DSE, SYBU, TUBB2A, BCL11A, MLF1, ADD3, ESRP1, NME4, CD9, MNDA, SPINT2, CNN1, ESR1, CFD, MPO, MS4A6A, HK1, SC5D, TM7SF2, FXYD6, DOK5,
TADA2A, CCNB1, LTA4H, THBS4, ECT2, AFF1, COL10A1, AHCY, LMO3, CTBP2, RNASE6, PCP4, HNRNPL, FAM107A, SPON1, TENM4, MGP, CTNNB1, FBN2, ZC2HC1A, CYBA, HMGB1, RAMP1, DDAH2, PAMR1,
DHCR7, HNRNPA0, AP1S1, LAPTM5, SFRP4, HIP1, GUSBP3, REG1A, MSLN, PRKAR2B, PBK, UGCG, PCDH9, GET1, CD44, DDR2, PPP3R1, APOC2, AZIN1, PEX3, CETN2, DACH1, IDH2, BHLHE41, LST1,
PNMA8A, EPRS1, MYH11, ATP2B4, TFRC, WFDC2, LOXL1, S100P, NUSAP1, MNAT1, THBS2, RAB11FIP1, LTBP2, COMP, RAG1, PRELP, LILRA2, MECOM, TMEM47, APIP, MAB21L2, ATP5MC2, UBE2E3, AGPAT5, IRS1,
TSPAN1, DPEP1, DHRS3, PERP, DPT, BMP4, KRT19, ARG1, GCA, RNFT2, MKI67, ZNF721, TFDP1, TRIP6, RAB31, EMX2, MAFB, FAM171A1, DNTT, LRRC15, GREM1, MYB, E2F8, H1-0, DPYSL2,
DEFA4, CRYBG3, ESD, RIOX2, SSPN, CEMIP, SNCAIP, EFNB2, EIF2S3, GRK2, MXRA8, ZNF264, CEBPA, POLR2J2, SCNN1A, ERAP2, LRCH4, PCYOX1, MZB1, PDP1, FADS1, RNASE2, TMEM243, ERGIC3, RWDD1,
POP7, HERPUD1, ST14, XIC, RAB32, GINS4, STT3A, DEF8, ARL3, CD99, SRSF10, MSMB, ERG28, ZKSCAN1, SORD, TMEM50B, RXYLT1, CAV2, CLEC4A, RDX, CTSK, ADGRA3, PKD2, MREG, RETN,
PLPP3, TERF2, RGS10, ISYNA1, FTO, ANKRD11, EFCAB11, HELLS, CEACAM5, FAM111A, IRF4, TPM2, MATN2, CORO1A, ADIRF, LY86, ZNF160, RFC4, SLC38A2, SLC35E3, ZC3H13, MLXIP, LRRC17, ACAT2, SULF1
